Organism: Homo sapiens
Source: Harmonizome dataset LINCS L1000 CMAP Chemical Perturbation Consensus Signatures
Set type: small molecule perturbation
Association: gene-small molecule associations by differential expression of gene following small molecule perturbation
Measurement: gene expression by L1000 assay

Increased expression (1):
- GAPDH (glyceraldehyde-3-phosphate dehydrogenase)

Gene list: SA-1938740
